Organism: Homo sapiens
Source: Harmonizome dataset Carcinogenome Chemical Perturbation Carcinogenicity Signatures
Set type: small molecule perturbation
Association: gene-small molecule perturbation associations by differential expression of gene following small molecule perturbation
Measurement: gene expression by L1000 assay

Increased expression (273):
CXCL2, IL1B, GNAI1, SQOR, TNIP1, ADAM10, MYL9, TSEN2, UBQLN2, MAPKAPK5, TPM1, AVEN, SPAG4, PTGS2, VAT1, FAT1, MINDY2, FCHO1, IL1A, BAMBI, GRN, FHL2, PACS2, PARP12, SPINT1,
RNF44, RELB, KLF11, EDEM1, ZC3H12A, PTHLH, MEAK7, ITFG1, AMIGO2, MMP1, SREK1IP1, CXCL3, MYH9, ST6GALNAC2, INA, PIK3CA, MSRA, INF2, FSD1, TCFL5, SLC2A6, ELMO1, APOL1, HERC6, PDE9A,
CMAS, KLHDC2, PGAP4, NOP53, NCF1, MOCS1, NUAK2, ZBED2, NT5E, TP53BP2, IL4R, PMM2, TGFB1I1, CTSA, IRF1, TNF, PSMB10, CAMK2N1, CYB5R3, IVNS1ABP, CHST15, ZNF280D, EIF3L, EIF3CL, GBP2,
ZNF665, TOR1A, TRIM13, CRTAC1, MICAL1, TLR3, ETHE1, BSDC1, CYP26A1, PAFAH2, CNOT4, ABCG1, LRRC61, UBE2L6, MYC, NRIP2, LGMN, RNF111, LAMA5, SQSTM1, SPATA2L, DFFA, HECTD4, APBA2, PMP22,
KDM6B, ZNF696, SLCO3A1, ADIRF, CBX7, ELMO3, NOTCH1, ZFHX3, CCNG2, TESK1, TRIB2, PHC1, YPEL5, MVP, RASA2, IER5, TRIB1, JAG2, MANBA, CYP27B1, SEMA3C, LPGAT1, UGDH, DUSP5, RALGDS,
H2AC19, GREM1, KIZ, LAMC2, DBN1, DENND4A, CD40, AIDA, ADRB2, RPUSD2, LRFN3, CASP7, AHNAK2, LPCAT4, TRIM8, MN1, OLFML2A, EHD3, FAM193A, SLC25A28, PCGF3, RIGI, SOX4, ST6GAL1, DGKA,
UGT1A8, L1TD1, RAB29, MTCL1, CALCOCO1, CHN1, DIXDC1, CRELD1, CASD1, KIAA0930, MACO1, TMCC1, DKK3, AOX1, HSD17B1, PLEKHS1, SCCPDH, COXFA4L2, PUDP, NDRG1, BPGM, TLE5, RAB5B, KIAA0040, MX1,
MMP9, NIPAL2, YIPF3, FOLH1, TMEM115, UFC1, HMGA2, NME3, VNN1, PTK2B, NMNAT2, CYP2J2, GDPD5, EDNRA, ZNF395, NHEJ1, RAI2, FAM131B, STBD1, EPN2, FBXO28, C1RL, HSF2BP, CES2, CDCP1,
CREBL2, ZNF423, BCOR, IPO13, INHBA, GPR161, NBEA, TAPBPL, TCF20, LAP3, ATP7B, MYO1D, TIMP2, IRF9, RNF19B, FBXL12, VPS54, COL7A1, WDR13, TAL1, SHC1, FRYL, PBLD, ASAP2, PRKD2,
SEMA5A, EPHX2, NPDC1, PANK4, HCFC1R1, SNRNP35, CXCL11, PSEN2, ZNF155, MINPP1, PDGFA, COL17A1, PTCD1, RIPK4, LRP10, ZNF112, SYNPO, GEMIN8, TGFA, PPOX, THSD7A, EIF2D, NCSTN, RHBDF2, TM9SF3,
CDIP1, FNBP1L, GDI1, SHFL, ELF4, BDKRB2, PSMB9, CCL20, RNF187, CHMP7, DHX30, ZSCAN9, PCDHA9, BIK, CEP104, PWP2, ROGDI, MXI1, MAF, KAT2B, PWWP3A, KCNJ12, CNPY3

Decreased expression (403):
UBE2C, CDC20, PLK1, KIF20A, BIRC5, CDK1, KIF14, CCNB2, CCNA2, NUSAP1, TOP2A, DEPDC1, PSRC1, DLGAP5, KIF4A, HMMR, TXNDC9, CENPA, YKT6, MAD2L1, ASPM, CEP55, TPX2, AURKB, CDKN3,
TTK, SPC25, PTTG1, OIP5, DDIT4, PIMREG, NCAPH, PUF60, KIF11, UQCR10, CDCA8, CDCA3, KDM3A, NEK2, CDC25C, PRC1, ITGAE, FOXM1, TMX2, CCNB1, NEIL3, STMN1, RACGAP1, SESN1, SPDL1,
SPAG5, PARPBP, NDC80, SDHB, SUV39H1, CENPE, GTF2A2, AURKA, LBR, PARP2, TROAP, KIFC1, MKI67, ASF1B, TIMM10, MRPL58, TUBA4A, PBK, SHCBP1, MRPL49, GTPBP8, PSMD14, RPA3, SMC4, CCNF,
B4GAT1, UBE2S, TRIP13, BORA, GOLT1B, HJURP, KRT10, CTNND1, GEMIN2, DBF4, TK1, PSMD13, NLRP2B, CYCS, COQ2, CENPN, ITGB3BP, EXOSC9, CMC2, LRRC20, KIF15, RPP30, DTYMK, KIF18A, KIF23,
MNAT1, ATAD2, CHEK2, COQ3, G3BP1, OXSM, ADI1, PRKAG1, EZH2, PSMG1, CCNC, CKAP2, DCK, COMMD8, UQCRFS1, TSC22D3, PSMD8, ASF1A, ECD, MRPL35, ANP32E, FBXO5, DHX29, TACC3, HAT1,
MRPL39, EMC9, USP39, ZNF274, ECT2, DDB2, MCM10, NCAPD2, SAP30, MRPS16, KIF2C, CKS1B, ATP5MC3, UBE2V2, SLC25A46, SLC17A9, ABITRAM, NDUFB3, LDHD, CDC45, KHDC4, DECR1, CENPU, RPL26L1, MELK,
KPNA2, NCAPG, PSMB3, SF3B5, CGRRF1, LMAN2L, HMGB2, FKBP14, VRK1, PCMT1, TMEM126B, MRPS22, MCTS1, KIF20B, IPCEF1, CDC23, MBIP, NAT10, RGS2, RYR1, SSRP1, EPHX3, TAF15, RAD51C, FKBP10,
RNASE7, POLE2, POLA2, COX8A, KCNE4, DNAJC15, PLK4, KIF18B, COX7B, CKS2, NDUFS1, HSPB1, GTSE1, ERCC6L, DPM1, SLC35B1, ATP6V0B, COPS4, MLLT11, RFC2, LMNB1, GINS2, XPO1, POLR2K, GIN1,
RAD51AP1, LSM4, TDP1, RHOT1, FANCI, RAD21, ZNF184, MFAP4, ETFB, PHGDH, NPM3, POP5, S100A4, DNM1, PSMC4, VBP1, MYCBP, MAGEC2, BUB1, STARD7, TRAK2, PSMA4, SAR1B, RPL39L, PGM1,
COX5B, IL13RA2, NDUFS6, CKAP5, RAB33B, ELP5, DCP2, COMMD3-BMI1, NDUFB6, PMCH, TAC4, ANXA7, SEC61G, BNIP1, CDC6, GGNBP2, GARRE1, ZNF106, SNRPC, HSPA14, POLG2, NDC1, NCAPG2, YME1L1, CENPS-CORT,
LOC128966597, TMPO, SNRPG, AIMP2, GGCT, MRPL12, DDB1, TFAM, SUB1, TIMM23, AP1S2, PSMB6, STIL, DIRAS3, EAPP, BOLA1, GOLT1A, HMGN1, PSMA3, MYBL2, POLR3K, HSDL2, UPF3B, NUP43, PCCB,
PTBP3, ENG, BARD1, ATP5F1C, HIGD1A, PPM1D, ARL6IP1, NDUFS4, BTBD1, PIK3C2G, SSR1, ANXA2, YEATS4, RCC1, PGAM4, ZBTB32, PRR15L, PTPN20, ZDHHC6, ZWINT, PDCD10, CPVL, GOLGA7, COL3A1, FEN1,
CWC25, GNG12, CARD8, INPP1, ASDURF, PEX3, EXO1, FKBP3, LSM5, C1QBP, ZNF226, BCLAF1, CDC123, TBC1D15, EXOSC8, ITK, MRPS7, CDK5RAP1, ACYP1, NUDT1, RWDD1, PSPH, NANS, LACTB2, CHKA,
TP53RK, CUTC, MGP, IDI1, MDH1, IDE, ARHGAP19, GALK1, MMADHC, KIN, PPA2, S100A2, DPAGT1, RNF167, ENY2, SLC27A5, TFB1M, ECHDC1, CHEK1, FASTKD3, MLEC, CHCHD2, OXCT1, TAF9, NOX5,
GSTA4, TRIAP1, ACP6, ZFAND1, DSN1, HAUS4, ZFC3H1, PTGES3, NUP133, EPB41L2, HSD17B12, TEX30, BRIX1, IRX5, H2AZ1, DCPS, SLC35F2, MTCH2, FIRRM, PGC, ZNF211, HAX1, FAM32A, STARD13, TUBA1B,
HOPX, RFC5, OSGEPL1, ERAL1, RIPPLY2-CYB5R4, BMS1, NPY1R, CATSPERZ, DHCR7, SRP9, DHFR, SEC61A2, HLA-DRB3, IMPA1, PCDHB16, TMED9, PXMP4, ANKRD49, ECI2, MIS12, PLOD1, POLK, CCT4, LGALS7B, RAB5IF,
THEM6, HACD3, MARCHF7

Gene set: CRCGN017_MCF10A.TP53.M_24H:K10
wortmannin 10.0 um perturbation at 24 h in MCF10A.TP53.M (Carcinogenome)
